K562 JNJ-26854165 10NM 24H
Homo sapiens, Enrichr library Sciplex Drug Perturbation Signatures 2025

Set type: genes differentially expressed after treatment with a drug or compound
Resource: https://jaspar.elixir.no/

Up-regulated or higher (500):
MGA PRR14L MACO1 RAD23B TBL1XR1 FAM13A HAT1 UBE2E1 SPG7 KIF21A PEAK1 PARP4 NADK PTPN4 PTBP1 PTGER3 THRB NUP107 NF1 ZFYVE28 MYO3B PPP4R3B GPBP1L1 SLC25A43 MCL1
NRDC ZDHHC14 CA8 CCDC32 CAPZA1 DNAJC21 XPO6 VPS41 YY1AP1 ARHGAP5 ARFGEF1 FGF13 DNAH14 THOC2 MYO19 SNX4 IMMP2L UBQLN1 MEF2C TAF12 STX6 CALN1 CUL4B SSX2IP OSBPL8
RREB1 HNRNPM NGLY1 GABRG3 MAP3K4 XRRA1 UBR4 ZNF440 PPP2R2A STAU1 GNGT1 APLP2 UBR2 RBM39 E2F3 RORA PHIP NEK7 YES1 FNBP1 DYRK1A EVI5 DYNC2I1 HYCC2 BRAF
HIVEP1 RBFOX2 STAU2 NPLOC4 KIF13A LRIG2 CTSC SCAPER LGR4 ILF2 CCDC138 CPED1 SLMAP CYTH3 UBC ELL2 TUFM LYN PPIL4 COPS3 ARID4B SMURF1 SFXN1 DOCK9 HNRNPA1
CCDC8 VPS13D SMAP2 KDM6A COMMD10 MECP2 UBE2R2 FOXRED1 ARHGAP18 RALGAPB SHLD2 TCF12 EXOC2 SEPTIN6 MLLT10 RAD9A ZNF586 MCU FNDC3B STX12 RAPGEF2 CEP83 KPNA4 LARP1 MTFR1
TANK PSMA5 RMDN3 RO60 KEAP1 WDR33 MSI2 SLC5A3 DNAAF9 ZC3HAV1 ZNF169 PTK2 SOX6 AMFR USP54 XPO1 COIL GALNT2 PIP4K2A POFUT3 LATS1 ATP5MG MFSD12 SOX5 TEX15
LINS1 ASCC1 TAF2 ZNF800 AFDN DSTYK ZNF804B APTX PPP1R12A TFPI ERBIN KCNK5 STX3 UBE3C SORCS1 PTPN7 ADAMTS14 PRPF38B MBNL1 EPC2 ABCF1 OGT KDM1A SORT1 CDK19
DEAF1 UBE2I ST8SIA6 BRIP1 RIOK3 SERPINA2 EIF3A EIF4G3 GMPR PCDH9 ZNF281 KCNQ5 MED12 ADGRB3 PDXDC1 PPP2R5E ADGRL1 H3C4 SLC25A21 MAP4 ILRUN DDX1 SIK3 CUX1 IGF2BP3
SETD2 RRBP1 PPM1E CCNL2 TRIT1 PRR16 CDK12 HECTD4 SIMC1 ANTXR2 LRCH3 VAPA FAM20B FHIT PRKCA TENM1 TNRC18 SMARCC1 MAU2 ZZZ3 MIPOL1 WDHD1 SYCP2 CWF19L1 PARD3
MAP4K3 LSM4 KIAA1958 ANP32A KDM7A CMC4 ERC1 NKTR DMTF1 TMEM164 TMEM165 ADAMTS6 FARP2 ASPH CCDC88A RNF19A SAP130 VMP1 RSBN1L STX5 ALG8 DLGAP3 ZRANB2 DOCK8 USP6NL
SDHC AP1G1 C2CD3 RAB6A PPP2R5C CPEB3 ORC3 CNKSR3 CDC42BPA KMT2A OTUD5 RPS6KB1 ZCCHC17 NPEPPS CNOT1 FRYL NR6A1 PIK3CB XIAP RAB8B NSF NFAT5 PGRMC2 HS2ST1 UBA6
KLHDC10 KMT2C AGAP1 ZEB2 ALDH1A2 PRP4K TBC1D5 GATA2 PTH2R MAPKAPK2 PSMA1 NUP42 SNX6 ASH2L ZNF75A ETFA HSPD1 LRPPRC UBE2J2 SASH1 SLC39A11 AFF1 SHQ1 PTEN AIG1
PHACTR4 NEDD4L F2RL3 SETD5 MARK4 OXSR1 OSBPL9 ZFC3H1 ARID2 TRAP1 CDCP1 DBF4B FOXP1 PIK3AP1 ELOVL7 FHL2 PSMD1 PLOD3 MYLIP SLC30A6 VTA1 KHDC1 DIPK1A SNX5 CFAP161
ZNF236 KLF6 H2AC6 GSE1 ROBO2 ADGRE5 STK24 SCN9A KCNH2 TCF7L2 ANKRD26 ARIH1 PTP4A2 ANK3 TBK1 ZSWIM6 STAT5B SMG1 SLC30A5 DIDO1 RAB18 DHRS3 USP14 GOLPH3 RNF149
STRN3 MINPP1 UNC13D KIAA0232 RESF1 DHX29 USP25 LCORL ACACA KAZN FLOT1 SFMBT2 ADAM10 NAA35 PMEPA1 TAF8 TRHDE SNX1 REV3L ZBTB7A USP9X PRRC2B EIF4ENIF1 MED27 DCAF1
PDE3B MAP4K5 MAP2K1 RAP1A SUPT3H SUSD1 GFPT1 RELN CSNK1A1 SMARCA5 ANKIB1 PTGES2 ASCC3 EPB41 BRD7 BMP2K SLAIN2 SMURF2 LUC7L3 FRMD3 RSF1 KIF4A NUMB ZFR LHFPL2
ASH1L PRRC1 ZNF638 SAPCD2 NCOA6 ZC3H7A TTC28 AK1 ATP6V1C1 USP47 HMBOX1 MBD4 URI1 SMARCC2 RICTOR GRB10 NDEL1 RC3H1 SINHCAF ARL15 LUC7L CDH12 ANK1 ATP11B HACD3
ANO6 KPNA1 GATAD2B EIF4B CORO2A ZNF609 INTS4 CHST11 ZNF714 CEP85L POLK SEC22C WAPL RARS2 PCMT1 CAMSAP1 ATXN2 FAM222B HERC1 MAP4K4 CLASP2 DNAJC9 ITCH NR2F2 KAT2B
DNPEP ZBTB40 ABCA3 SMAD3 WT1 VCL PGM3 TCF20 LMNA CERT1 DDX10 GOLGA2 FBXL17 AKR1A1 TUSC3 VWDE ADAMTSL4 SUGP2 KIF13B PHACTR2 UPF2 PDS5A ATP1B3 GDA SRGAP2C
GGA2 AFG2A NUP153 CRK RHOBTB3 ABCB10 UBR3 HACE1 SATB2 IQSEC1 CHD1 DDX17 PIGU PIK3CA TCERG1 DSCAM TRIP11 IPPK RPS6KC1 SCAF11 SLC2A13 CEP350 MACROD1 MDN1 GDNF

Down-regulated or lower (500):
NEK1, KCTD20, TFRC, MEIS2, MKI67, NIBAN1, ANXA1, UTP20, ZFPM2, IGSF3, STEAP1B, G3BP2, PTMA, CCAR1, ZNF106, HSPA9, ITGB3BP, BCL2L1, POT1, ZNF496, RNF4, PTK2B, PCSK7, BCL7C, UQCRC2,
PDIA6, CCT4, DOT1L, GIPR, CAPZB, KHSRP, ARID4A, AARS1, SEC31A, FAF1, HBS1L, HBG2, CFLAR, STON2, MSMO1, ASPM, SLC35D4, CDR2, SPRED1, BTBD1, SLC25A16, PIBF1, DHX9, ST3GAL3, RPL23A,
BOD1L1, MTOR, MND1, RPS15, AFG3L2, ATP5F1D, NSMCE2, POLA1, RAD51C, MACF1, CD164, PFKFB3, PARK7, NDUFS4, PHC3, VPS13B, MYO6, PICALM, GMCL1, OPA3, SCAF4, YWHAQ, PHTF2, SPIRE1, NLK,
HOXB3, TMEM135, MAML2, GART, SRBD1, SLC25A1, TTC7A, TMOD1, ACYP2, EGLN1, RALY, EXOC4, AGPAT3, HBG1, ROCK1, ARID3A, KANSL1, TIMM9, EPHB6, ITFG1, PIF1, LEPROT, IQGAP1, HSP90AB1, COX8A,
GRAP2, PUM1, PSMB1, CUTA, MUSK, FAM178B, BRD4, AMMECR1, NCAM2, ORC5, UBE2K, CANX, ARID1B, PCED1B, SSBP3, WDR59, LIMS1, TNPO3, CADM2, PPIL2, PLCL1, JMJD1C, MBOAT7, WASF2, EGLN3,
SON, TMEM43, CCNI, FCHSD2, EXT1, POLR1B, TUBB, KIF2A, PSPC1, TMBIM6, TMSB10, NUP214, KRT8, CCNA2, GTF2H3, STMN1, HSP90B1, CLIP1, COASY, NR3C1, WDPCP, BTAF1, TRAF3, FADS2, MKLN1,
PRPF40B, TAF1, RBMX, ARL5A, MICAL3, OGA, TGOLN2, PHB2, PDIA4, DHFR, MARCHF3, SLF2, METTL8, FBXL20, CRKL, SP100, MAVS, NT5DC1, PCCA, ARHGAP24, NPTN, MDM2, UFD1, PTPRB, STAT3,
GAPDH, ACER3, ACOD1, ABL2, CHD4, PRKCSH, TNRC6B, HLCS, RBM3, NUP54, GSPT1, CCDC91, SLC2A1, CDC123, CTDSPL, CBFA2T2, ADGRV1, IFT88, MED13, CWC27, KDM3B, SEC63, ATF7IP2, SRRM2, PSMD5,
SLC25A25, RPL7L1, SH3GL3, CALM2, LRP12, NUP160, DENND1A, LARP4, BFAR, CHEK2, CAPNS1, RPLP2, EEF2, CSDE1, PI4KA, TFB1M, CDC14A, TBCD, PACSIN2, UBE2D3, HPRT1, CHCHD3, TFDP1, EVL, NIPA1,
PRPF8, IPMK, TIMP1, GPC5, PCM1, CCT5, RPL29, BCAS3, ICE2, TPR, MECR, ESYT1, SCAF1, CRADD, MRPS27, SMYD3, KATNBL1, USP49, TAF15, SUCLG2, THADA, UBR1, DCAF6, TIMM17A, MTHFR,
ANKRD11, TXNRD2, RFWD3, DIP2B, CENPP, SOS1, ATF5, WWOX, NOSIP, PDLIM5, DDX50, KIAA0319L, SAMSN1, RNF213, CDYL, FAM168A, NCKAP1, ACTN4, ZDHHC20, EIF2AK3, WDR45, PHF20, ECHDC1, MTHFD1L, CTBP2,
ICA1, CPSF3, RPS21, P4HB, RPS6, CALU, MCM3, MRPS25, RPL37, RPS16, WARS1, AVL9, KIDINS220, SMCHD1, DIAPH1, ZRANB3, EIF4G2, RBM15, ELOVL6, ZNF367, MICU1, USP15, ZMYND8, ATP6V0A2, UCHL5,
RHBDD2, TAC4, SERF2, SRRM1, SRSF4, HMGA1, CTSD, PRC1, STIM1, CREB3L2, JAK2, SAMD4A, RPL32, EZH2, SCAI, SSR1, DGCR2, COPA, NAPG, HOMER1, FNDC3A, SMIM44, NIN, TET1, ATG7,
KDM4C, TMED10, CENPE, NEB, FLNA, ATAD2B, DLK1, RDH11, RAD21, PRELID2, SEH1L, CREBBP, KLHL22, PUM2, FTL, VGLL4, ZNF292, GNAI2, HSPG2, AP2A1, EXOSC7, ACTR3, ACSS2, TMEM116, NFIA,
TMEM230, ARMH3, SND1, MAPKAP1, TNIK, ZC3H7B, EIF2B3, DNMT3B, NMNAT1, SCMH1, HNRNPA3, CMIP, KRIT1, BLTP3B, DNM2, GOLGB1, SSBP2, SERPINB6, HMGCR, HSPA5, EFTUD2, ZNF83, PSMD12, PKIB, TYW1,
WNK1, BIRC6, RPS18, PRKCB, SCD, RNASET2, SLC6A8, UBAP2, TTC21B, ZDHHC3, TENT2, ZKSCAN1, ANKRD27, NDUFB9, DDI2, EPRS1, METTL2B, LDLR, TESC, MVD, PDIA3, TCP1, RPL18, ATG10, MBD5,
PIK3C2A, BRWD1, ENO1, RPLP0, RTN3, RHCE, UQCRH, CLTC, CST3, UBE4B, FOSL1, TRAPPC12, TCF25, GOLGA8B, GSTP1, TRAPPC9, LPIN2, CR1L, RTN4, RABEPK, HELZ, CLASP1, ARMC8, FDPS, SPTBN1,
CRLS1, HSP90AA1, GTF3C2, RPS14, BNIP3L, RPS2, RPS11, CARD11, SYAP1, TRAPPC10, LAPTM4B, SLC7A6, EIF3J, DPF2, PPFIA1, EEF1D, SPTA1, LTAP1, MRPL20, NIPSNAP1, YARS1, FUS, QSOX1, UBB, PRKDC,
CTNNA1, PKN2, SSBP4, TRIM33, RNFT2, ELOVL5, JARID2, CAND1, LOC112694756, HMGCS1, MZT2A, WDFY2, ACAD10, COPB1, MOB1B, SFTPA2, RPS3, USP8, SCYL2, AAK1, RPL19, SQLE, ZNF789, DARS1, ERI3,
MRRF, USP32, RPS7, IFRD1, PPIG, HNRNPF, DHRS7B, MTMR12, CAPN2, BLTP3A, HECTD1, DCHS2, TAGLN2, CYBA, TLN1, SLC35E1, NIPSNAP2, TM7SF3, RPS5, TRMU, SCAND3, ARB2A, RPS19, SLC7A11, FSCN1
